MYC ACTIVATION MOUSE GSE4356 CREEDSID GENE 751
Mus musculus, Enrichr library TF Perturbations Followed by Expression

Study: GSE4356
Set type: genes differentially expressed after knockdown, knockout, mutation or overexpression of the named gene
Resource: http://www.ncbi.nlm.nih.gov/geo/

Up-regulated or higher (317):
Aass, Abce1, Abcf1, Abcg2, Abt1, Acsl5, Adi1, Adipoq, Adpgk, Adsl, Afg2a, Agap3, Agt, Ak2, Ak4, Alg5, Amy1, Ankrd28, Anp32b, Apex1, Arhgdig, B3galnt2, Bcap29, Bola2, Bop1,
Bzw2, Carm1, Ccl2, Ccl7, Ccnd1, Cd52, Cdc37, Cdc7, Cdca7, Cdh5, Cdk18, Cdt1, Cebpb, Cebpd, Cel, Cela1, Cela2a, Cenpb, Cfd, Cidec, Cinp, Cipc, Clca1, Cldn4, Clip4,
Clpp, Clps, Cnbp, Colgalt1, Comtd1, Creg1, Crmp1, Crtap, Cse1l, Cstf2, Ctps1, Ctrb1, Ctrl, Cxcl1, Cxcl13, Cxcl2, Ddhd2, Ddx51, Dek, Dipk1b, Dmbt1, Dnaja2, Dnajc2, Dock5, Dpp7,
Dtl, Dtnb, E2f5, Ebna1bp2, Eef1d, Eftud2, Egln1, Eif1, Eif2b1, Eif2s1, Eif3g, Eif4ebp1, Elovl6, Erh, F3, Fam120a, Fasn, Fcf1, Fkbp5, Fmr1, Fnbp4, Fzd9, Gadd45b, Gart, Gmip,
Gnl3, Gnpnat1, Gpam, Gps1, Grk6, Gusb, Hes6, Hmgb1, Hp, Hsd3b7, Ibtk, Id1, Ifi30, Ifrd2, Imp3, Igfbp3, Il15ra, Ilkap, Ipo5, Ipo7, Isyna1, Ivns1abp, Jag2, Jmjd6, Josd1,
Jpt1, Klf10, Klk1, Knop1, Lancl1, Las1l, Lgals1, Lilrb4a, Lrg1, Lrrfip1, Lsg1, Lsm7, Map3k6, Mat2a, Max, Mcm3, Mcm5, Mecr, Mllt11, Mogs, Mrpl12, Mrpl20, Mrpl34, Mrps15, Mrps17,
Mrps26, Msh2, Mxi1, Myef2, Nap1l1, Napsa, Ncbp1, Nefh, Nhp2, Nip7, Noct, Nop16, Nop2, Nop56, Nop58, Npm1, Npm3, Nrtn, Nsun2, Nucleolin, Nudt19, Nup54, Nup85, Ola1, Otud4,
Pak1ip1, Parp1, Pdcd2, Pdk1, Pes1, Pfdn2, Pgam1, Pgs1, Phb2, Phtf2, Pim3, Plac8, Plekha5, Plpp3, Pmm1, Pnliprp1, Pno1, Pnpt1, Polr1b, Polr2e, Ppan, Pparg, Ppid, Ppm1g, Ppp1cb,
Ppy, Prdm5, Prss2, PRSS3P1, Psat1, Psmd7, Psme3, Psmg2, Ptcd3, Ptdss1, Ptger4, Ptges3, Ptgis, Pthlh, Rab33a, Ran, Ranbp1, Rasa3, Rbm25, Rbm3, Rbmxl1, Rcan1, Reep6, Reg3a, Reg3g,
Rgcc, Rgs2, Rmdn3, Rnase1, Rnaseh1, Rorc, Rpp14, Rrp12, Rrp1b, Rrs1, Rsl1d1, Rsl24d1, S100a8, S100a9, SAA3P, Sephs2, Set, Setd6, Sez6, Sf3b6, Sinhcaf, Slc12a2, Slc16a1, Slc19a1, Slc29a2,
Slc35b2, Slc35e4, Slc37a4, Slc6a15, Slc6a8, Slc7a5, Smoc1, Smyd5, Snora7a, Snu13, Socs3, Sod2, Xdh, Sppl2b, Srm, Srsf10, Ssb, Ssbp4, St6galnac4, Stc2, Strap, Strn3, Supv3l1, Surf2, Sycn,
Taf10, Taf1c, Taf1d, Tars2, Tbc1d14, Tcea2, Tcerg1, Tcof1, Tfb2m, Tfdp1, Tff2, Thbs1, Thop1, Timcc, Timm23, Tkt, Tm7sf3, Tmem245, Tmem97, Tom1l1, Topbp1, Tpd52l1, Trnt1, Tspan4, Tsr1,
Txnl4a, Tysnd1, Ubap2, Uchl5, Uck2, Usp1, Usp48, Utp14a, Utp4, Vkorc1, Wdhd1, Wdr43, Wdr55, Wwc1, Zdhhc9, Zg16, Znrd2

Down-regulated or lower (219):
Maged2, Hsd17b11, Tbce, Rab24, Cox6a2, Hspa5, Pygo2, Nkx2-2, Mdm2, Immp1l, Ufc1, Rtn4, Anxa6, Nfya, Cnpy2, Mxd4, Ptprn, Pbx2, Mroh1, Flcn, Bpgm, Dhx40, Hnrnph3, Ddit3, Arfgap3,
Fam50a, Apbb1, Col7a1, Ddr1, Gnpda1, Copz2, Pla2g6, Med12, Adora1, Yipf5, Btg1, Tpp1, Dpagt1, Gadd45a, Gp1bb, Hspa1a, Hmgcl, Xbp1, Slc22a23, Cope, Tbc1d24, Slc35b1, Dennd4c, Kazald1, Rev3l,
Wdr6, Dcx, Htatip2, Cacnb3, Lias, Dmpk, Tekt2, Dnajb1, Tssc4, Abcd4, Tmem229b, Dap, Gabarap, Dgka, Septin5, Btrc, Acadm, Nicn1, Glmp, Mapk10, Arl3, Msmo1, Ndufs2, Ppp1r1a, Arsa,
Rnf34, Rtn1, Hsph1, Frzb, Pcsk1, Hdlbp, Myh14, Cars1, Snhg11, Plrg1, Hspa1b, Frmd5, Pard6a, Elof1, Nit1, Pdx1, Phldb2, Gadd45g, Lyrm2, H3c2, Cd8b1, Mthfr, Gpd2, P2rx4, Cfp,
Dnajb11, Dio1, Papss2, Vps37c, Rpgr, Stx5a, Aldh3a2, Apba3, Prepl, Mtss2, Ip6k1, Vps26c, Trafd1, Isg20, Prom1, Tsc2, Fkbp1b, Ranbp9, Gad1, Pdgfa, Fkbp2, Usp33, Gch1, Creld2, H1f2,
Mtch2, Tmprss2, Tfpt, Selenos, Abcb9, Manf, Gmppb, Slc4a2, Cdkn2b, Psme4, Tspyl4, Cdk2ap2, Fhdc1, Cog6, Tmem119, Gbf1, Edem1, Ubxn4, Gtpbp2, Meg3, Spp1, Ldlr, Skic2, Agl, Anxa5,
Gcg, Igkc, Stx18, Serpinh1, Pltp, Grk5, Etv1, Isl1, Chka, Hacl2, Med23, Otud7b, Th, Etfa, Prrg2, Derl2, Zmynd8, Armcx2, Hdac6, Mrpl4, Ahi1, Dnajb2, Tbc1d23, Adprm, Defb1,
Mx1, Parp8, Atp6v1d, Gpx3, Kdelr3, Tmub2, Cadps, Entpd7, Sirt3, Ccdc28b, Pigr, Tceal9, Rnf181, Fbxw7, Klc4, Spcs2, Inpp5j, Arhgef5, Golga4, Hspa4l, Nabp1, Mien1, Per2, Ascc1, Uba5,
Slc22a17, Atp6v0b, Il1r1, Aox1, Ppm1b, Rcan3, Ift20, Gdi1, Zc3h3, Bmal1, Wsb2, Anapc2, Slc35a2, Tent5c, Bet1l, Rasd1, Fam151a, Eno2, Slc4a3
